Ivabradine (hydrochloride)_NCI-H1573
Homo sapiens, Harmonizome dataset Tahoe Therapeutics Tahoe 100M Perturbation Atlas

Ivabradine (hydrochloride) perturbation in NCI-H1573 cell line (Tahoe Therapeutics)

Set type: drug perturbation
Association: gene-drug perturbation associations by differential expression of gene following drug perturbation
Measurement: gene expression by RNA-seq

Increased expression (100):
- FAM13A (family with sequence similarity 13 member A)
- ENO1 (enolase 1)
- HNRNPU (heterogeneous nuclear ribonucleoprotein U)
- ASPH (aspartate beta-hydroxylase)
- GCLC (glutamate-cysteine ligase catalytic subunit)
- MCL1 (MCL1 apoptosis regulator, BCL2 family member)
- PCBP2 (poly(rC) binding protein 2)
- CPE (carboxypeptidase E)
- MYH9 (myosin heavy chain 9)
- SEMA4B (semaphorin 4B)
- RPS3 (ribosomal protein S3)
- PTMA (prothymosin alpha)
- HYOU1 (hypoxia up-regulated 1)
- CAMTA1 (calmodulin binding transcription activator 1)
- NAMPT (nicotinamide phosphoribosyltransferase)
- HSP90B1 (heat shock protein 90 beta family member 1)
- EIF4B (eukaryotic translation initiation factor 4B)
- GRAMD1B (GRAM domain containing 1B)
- MACF1 (microtubule actin crosslinking factor 1)
- ERRFI1 (ERBB receptor feedback inhibitor 1)
- PTPRJ (protein tyrosine phosphatase receptor type J)
- SRRM2 (serine/arginine repetitive matrix 2)
- GBE1 (1,4-alpha-glucan branching enzyme 1)
- OGA (O-GlcNAcase)
- TMEM165 (transmembrane protein 165)
- ZNF292 (zinc finger protein 292)
- AHNAK (AHNAK nucleoprotein)
- LRP1B (LDL receptor related protein 1B)
- UBE2D3 (ubiquitin conjugating enzyme E2 D3)
- KMT2E (lysine methyltransferase 2E (inactive))
- RPL3 (ribosomal protein L3)
- RPL4 (ribosomal protein L4)
- HSP90AB1 (heat shock protein 90 alpha family class B member 1)
- PDIA6 (protein disulfide isomerase family A member 6)
- NPM1 (nucleophosmin 1)
- USP9X (ubiquitin specific peptidase 9 X-linked)
- FHIP1A (FHF complex subunit HOOK interacting protein 1A)
- SMAD3 (SMAD family member 3)
- ARRDC3 (arrestin domain containing 3)
- ZFC3H1 (zinc finger C3H1-type containing)
- PDE4D (phosphodiesterase 4D)
- RNF145 (ring finger protein 145)
- UBA6 (ubiquitin like modifier activating enzyme 6)
- PRRC2C (proline rich coiled-coil 2C)
- HELZ (helicase with zinc finger)
- CSNK1A1 (casein kinase 1 alpha 1)
- PTEN (phosphatase and tensin homolog)
- CES1 (carboxylesterase 1)
- PDE8A (phosphodiesterase 8A)
- ADAM17 (ADAM metallopeptidase domain 17)
- DDX6 (DEAD-box helicase 6)
- MYL6 (myosin light chain 6)
- SFPQ (splicing factor proline and glutamine rich)
- TNIP1 (TNFAIP3 interacting protein 1)
- BCL9L (BCL9 like)
- TPD52 (tumor protein D52)
- ZNF148 (zinc finger protein 148)
- LANCL2 (LanC like glutathione S-transferase 2)
- MYOF (myoferlin)
- RAB27B (RAB27B, member RAS oncogene family)
- YAP1 (Yes1 associated transcriptional regulator)
- RNF149 (ring finger protein 149)
- GIGYF2 (GRB10 interacting GYF protein 2)
- ARHGAP32 (Rho GTPase activating protein 32)
- TPM3 (tropomyosin 3)
- APP (amyloid beta precursor protein)
- HNRNPA1 (heterogeneous nuclear ribonucleoprotein A1)
- FNDC3B (fibronectin type III domain containing 3B)
- SEPTIN2 (septin 2)
- NGLY1 (N-glycanase 1)
- HNRNPR (heterogeneous nuclear ribonucleoprotein R)
- ANKRD11 (ankyrin repeat domain 11)
- HECTD1 (HECT domain E3 ubiquitin protein ligase 1)
- KCNMA1 (potassium calcium-activated channel subfamily M alpha 1)
- DYNC1H1 (dynein cytoplasmic 1 heavy chain 1)
- NPTN (neuroplastin)
- SLMAP (sarcolemma associated protein)
- RBM26 (RNA binding motif protein 26)
- MXI1 (MAX interactor 1, dimerization protein)
- YWHAZ (tyrosine 3-monooxygenase/tryptophan 5-monooxygenase activation protein zeta)
- TOP1 (DNA topoisomerase I)
- KLC1 (kinesin light chain 1)
- PPP1R15A (protein phosphatase 1 regulatory subunit 15A)
- CSDE1 (cold shock domain containing E1)
- KDM6A (lysine demethylase 6A)
- NFE2L1 (NFE2 like bZIP transcription factor 1)
- SRP54 (signal recognition particle 54)
- PPFIBP1 (PPFIB scaffold protein 1)
- UVRAG (UV radiation resistance associated)
- LUC7L3 (LUC7 like 3 pre-mRNA splicing factor)
- APLP2 (amyloid beta precursor like protein 2)
- SRSF5 (serine and arginine rich splicing factor 5)
- DNAJC5 (DnaJ heat shock protein family (Hsp40) member C5)
- RAB6A (RAB6A, member RAS oncogene family)
- BNIP3 (BCL2 interacting protein 3)
- OGT (O-linked N-acetylglucosamine (GlcNAc) transferase)
- CYP24A1 (cytochrome P450 family 24 subfamily A member 1)
- NFKB2 (nuclear factor kappa B subunit 2)
- BZW1 (basic leucine zipper and W2 domains 1)
- ZC3H11A (zinc finger CCCH-type containing 11A)

Decreased expression (100):
- GAPDH (glyceraldehyde-3-phosphate dehydrogenase)
- ERO1A (endoplasmic reticulum oxidoreductase 1 alpha)
- EGR1 (early growth response 1)
- LOC112694756 (uncharaterized LOC112694756)
- H1-0 (H1.0 linker histone)
- FTH1 (ferritin heavy chain 1)
- CD55 (CD55 molecule (Cromer blood group))
- OSMR (oncostatin M receptor)
- ARIH1 (ariadne RBR E3 ubiquitin protein ligase 1)
- TPT1 (tumor protein, translationally-controlled 1)
- NABP1 (nucleic acid binding protein 1)
- PHLDA1 (pleckstrin homology like domain family A member 1)
- CXCL8 (C-X-C motif chemokine ligand 8)
- GPRC5A (G protein-coupled receptor class C group 5 member A)
- CEACAM5 (CEA cell adhesion molecule 5)
- PHLDB2 (pleckstrin homology like domain family B member 2)
- TMSB10 (thymosin beta 10)
- BLZF1 (basic leucine zipper nuclear factor 1)
- SLC38A2 (solute carrier family 38 member 2)
- NSUN6 (NOP2/Sun RNA methyltransferase 6)
- NDRG1 (N-myc downstream regulated 1)
- MYO1E (myosin IE)
- CCND1 (cyclin D1)
- ZSWIM6 (zinc finger SWIM-type containing 6)
- ANXA2 (annexin A2)
- RPL35A (ribosomal protein L35a)
- IGFBP3 (insulin like growth factor binding protein 3)
- CEACAM6 (CEA cell adhesion molecule 6)
- RAB7A (RAB7A, member RAS oncogene family)
- CAV1 (caveolin 1)
- PATJ (PATJ crumbs cell polarity complex component)
- SEMA3C (semaphorin 3C)
- BTG1 (BTG anti-proliferation factor 1)
- GM2A (ganglioside GM2 activator)
- HMGA1 (high mobility group AT-hook 1)
- RPS6 (ribosomal protein S6)
- S100A10 (S100 calcium binding protein A10)
- EGFR (epidermal growth factor receptor)
- NFKBIZ (NFKB inhibitor zeta)
- NCOA7 (nuclear receptor coactivator 7)
- GNB1 (G protein subunit beta 1)
- TJP1 (tight junction protein 1)
- AKR1C1 (aldo-keto reductase family 1 member C1)
- NPC1 (NPC intracellular cholesterol transporter 1)
- INTS6 (integrator complex subunit 6)
- ELL2 (elongation factor for RNA polymerase II 2)
- ARF1 (ARF GTPase 1)
- RPS24 (ribosomal protein S24)
- EMP1 (epithelial membrane protein 1)
- UGGT2 (UDP-glucose glycoprotein glucosyltransferase 2)
- LDHA (lactate dehydrogenase A)
- MCTP1 (multiple C2 and transmembrane domain containing 1)
- NR4A1 (nuclear receptor subfamily 4 group A member 1)
- SRGAP1 (SLIT-ROBO Rho GTPase activating protein 1)
- SLC16A3 (solute carrier family 16 member 3)
- SMYD3 (SET and MYND domain containing 3)
- RPL8 (ribosomal protein L8)
- TRIM56 (tripartite motif containing 56)
- WASF2 (WASP family member 2)
- TMTC2 (transmembrane O-mannosyltransferase targeting cadherins 2)
- RNASEH2A (ribonuclease H2 subunit A)
- RPL34 (ribosomal protein L34)
- MAP1LC3B (microtubule associated protein 1 light chain 3 beta)
- EFNA5 (ephrin A5)
- AREG (amphiregulin)
- SPAG9 (sperm associated antigen 9)
- EXT1 (exostosin glycosyltransferase 1)
- IER3 (immediate early response 3)
- ATP1B3 (ATPase Na+/K+ transporting subunit beta 3)
- OXSR1 (oxidative stress responsive kinase 1)
- MORF4L2 (mortality factor 4 like 2)
- SLC7A11 (solute carrier family 7 member 11)
- TRAPPC9 (trafficking protein particle complex subunit 9)
- FTL (ferritin light chain)
- SCLT1 (sodium channel and clathrin linker 1)
- FUS (FUS DNA/RNA binding protein)
- BMAL2 (basic helix-loop-helix ARNT like 2)
- FZR1 (fizzy and cell division cycle 20 related 1)
- VCL (vinculin)
- WSB1 (WD repeat and SOCS box containing 1)
- AGR2 (anterior gradient 2, protein disulphide isomerase family member)
- HLA-B (major histocompatibility complex, class I, B)
- CCNI (cyclin I)
- MGAT4C (MGAT4 family member C)
- BPTF (bromodomain PHD finger transcription factor)
- RPLP0 (ribosomal protein lateral stalk subunit P0)
- CUX1 (cut like homeobox 1)
- VTI1A (vesicle transport through interaction with t-SNAREs 1A)
- SP100 (SP100 nuclear body protein)
- EPAS1 (endothelial PAS domain protein 1)
- RPS25 (ribosomal protein S25)
- FBXO11 (F-box protein 11)
- AGO3 (argonaute RISC catalytic component 3)
- CYSTM1 (cysteine rich transmembrane module containing 1)
- NR4A3 (nuclear receptor subfamily 4 group A member 3)
- CBL (Cbl proto-oncogene)
- VDAC1 (voltage dependent anion channel 1)
- LPP (LIM domain containing preferred translocation partner in lipoma)
- CCSER1 (coiled-coil serine rich protein 1)
- EEF1G (eukaryotic translation elongation factor 1 gamma)
